Organism: Homo sapiens
Source: Enrichr library LINCS L1000 Chem Pert Consensus Sigs
Set type: genes differentially expressed after treatment with a drug or compound
Resource: https://maayanlab.cloud/sigcom-lincs/#/Download

Up-regulated or higher (245):
A2M, ABHD17A, ACP6, ACSL5, ADARB1, ADGRA3, AKT3, AMPD3, ANKRD10, AP5M1, AR, ARG1, AUTS2, BBOF1, BCHE, BCL2A1, BPI, BTBD3, C1QA, C1QB, CA2, CALML3, CAMP, CCL20, CCNB2,
CD200, CD74, CDC20, CDHR1, CDKN3, CEACAM1, CEACAM5, CEACAM6, CEACAM8, CHGB, CHN1, CIT, CKAP2, CLGN, CLUH, CNIH1, CNN3, COG2, COG7, COL3A1, COL6A1, COL6A2, CP, CPA3, CPB1,
CPOX, CSTA, CXCL10, CXCL13, CYP2A6, DCK, DCT, DLC1, DLK1, DNAAF1, DNAJA3, DNAJB1, DNAJC9, DPYSL3, DST, EDN1, EHBP1, EIF4E, EIF4G1, ELP1, EPS8, ERI2, ESR1, F13A1, FEN1,
FGF9, FLG, FXYD3, GGH, GINS1, GINS2, GJA1, GNA11, GNAS, GPC4, GRB14, GRIA2, GRWD1, HAL, HEY1, HLA-DPA1, HLA-DPB1, HLA-DQB1, HLA-DRB1, HMGB2, HMMR, HOXA10, HOXB2, HPGD, HSPG2,
INPP5A, ITGA4, KAZN, KCND3, KCNK3, KCNMB1, KDM1A, KIF18B, KIF20A, KIF4A, KLHDC2, KLK10, KLK7, KLK8, KRT14, KRT15, KRT17, KRT23, KRT5, KRT6A, KRT6B, LEF1, LMNB1, LRIG1, LTF,
LUM, LYPD3, MAD2L1, MAGEA3, MAGEA6, MARCKS, MCF2L, MCM2, MCM5, MCM6, MEIS1, MEIS2, METAP1, MICAL3, MLLT3, MMP8, MMP9, MS4A3, MUC16, MUC5B, MYB, MYO1D, NDUFAB1, NEFH, NEO1,
NID1, NPR3, NR1H2, NRIP1, NRTN, NT5DC2, NUMA1, NUSAP1, OAT, OLFM4, OXTR, PAN2, PARM1, PARP2, PCLAF, PCP4, PDGFC, PI3, PLAC8, PLAGL1, PLAT, PLCB1, PLCB4, PLEK, PLPP2,
POLE2, PRAME, PSMD10, PUF60, QPCT, RBBP8, RBFOX2, RELB, REPIN1, REV3L, RORA, RPIA, RPL10, RPN2, RRM2, RSRC1, RTN2, S100A8, S100A9, SCGB1D2, SCGB2A1, SCML1, SELENOP, SEMA4C, SERPINA1,
SHOX2, SHROOM2, SKP2, SMTN, SNCAIP, SOX9, SPAG6, SPRR1B, ST3GAL6, STAB1, STAP2, STK38L, TCF4, TENT4A, TES, TFF3, TGFB1I1, TGM2, THAP12, TIMP3, TMEM158, TMEM45A, TNS3, TOP2A, TRIB2,
TRIM29, TSEN2, TSPAN15, TYMS, TYRP1, UBE2J1, UBE3C, UBL3, UCP2, UGT2B28, UPF1, VCAM1, WDR7, WDTC1, WFDC2, XCL1, ZBED1, ZBTB18, ZNF160, ZNF512B

Down-regulated or lower (249):
ABCA8, ABHD4, ACOX1, ACSF2, ADAM10, ADD3, ADGRG6, ADIRF, AK4, AKAP12, AKR1B10, AKR1C1, ALB, ALCAM, ALDH1A1, ALDH1A3, ALDOB, ANPEP, ANXA1, ANXA10, ANXA5, APBB2, AQP1, AREG, ARHGAP29,
ASS1, ATF3, BAD, BEX3, BICC1, BMP2, BMP6, BPGM, CALM3, CAPG, CASP10, CAST, CBS, CCK, CD55, CD9, CDKN1A, CDKN1C, CERS2, CFD, CFH, CFI, CGA, CH25H, CHRDL1,
CLEC2B, CLIC3, CLTB, CLTC, CLU, CNOT4, CPT1A, CRABP1, CRYAB, CSGALNACT1, CXCL8, CYP1B1, CYP26B1, DDIT3, DDIT4, DGKA, DHRS2, DIAPH2, DIO1, DOK5, DUOX2, EAPP, ECM1, ECM2, EFEMP1,
EFHD1, EFNA1, EIF3F, EIF4EBP1, EIF5A, ELN, EPS8L2, ERAP2, EVI2A, F2RL1, FADS3, FAM107A, FBLN2, FBLN5, FKBP5, FOLR1, FOS, FTH1, FZD5, GABARAPL1, GALNT3, GBP2, GLUL, GNA15, GNAI1,
GNG11, GPRC5A, GRB2, GSTM3, HMGCS1, HMOX1, HS3ST1, HTATIP2, ID1, ID4, IFI16, IFRD2, IGF2BP3, IGFBP6, IKZF1, IL1A, IL1R1, IPO7, IRS2, ISG15, JMJD6, JPT1, KCNJ16, KCNK1, KIF5C,
KRT18, KRT19, L1CAM, LASP1, LGALS4, LIMCH1, LPCAT1, LPL, MAFB, MAL, MAN1C1, MAOA, MBOAT7, MCL1, METRN, MFAP2, MGP, MICB, MMD, MMP3, MSN, MT1E, MT1H, MT1HL1, MYO1B,
NDRG1, NEBL, NFATC3, NHERF1, NMRK1, NR3C1, NUDT9, NUP85, OGN, P2RX5, PALLD, PBX3, PCSK1N, PDCD4, PDGFRA, PDGFRL, PDZK1IP1, PEX11A, PFKFB3, PHLDA1, PLAAT3, PLAAT4, PLAU, PLSCR4, PNMA2,
PQBP1, PRKCH, PRNP, PRR4, PSAT1, PSCA, PTGER4, PTGES, PTP4A1, RAB11FIP1, RAB29, RBM34, RGS5, RHOD, RNF128, RPS6KA2, RRAGC, RRAS2, S100A10, SAMD9, SAT1, SCPEP1, SDCBP, SECTM1, SEL1L3,
SGPP1, SIK1, SLC1A1, SLC31A2, SLC35A3, SLC38A1, SLC4A4, SP110, SPATA2L, SPINK1, SPINT2, SPOCK1, SQSTM1, SRPX, SST, STAT3, STOM, STXBP2, SULT1C2, SWAP70, TAF10, TALDO1, TCEAL2, TF, TFF2,
TFPI, TGIF1, THBS4, TIPARP, TLR4, TM4SF4, TMBIM1, TMEM41B, TMEM47, TMT1A, TOB1, TOR1A, TOX, TPD52L1, TSC22D3, UBQLN2, UPP1, VAMP8, VAT1, VNN1, WEE1, YPEL5, YTHDF1, ZNF423

Gene list: AT1-SHH-09
